Organism: Homo sapiens
Source: Enrichr library LINCS L1000 Chem Pert
Set type: genes differentially expressed after treatment with a drug or compound
Resource: https://clue.io/

Up-regulated or higher (95):
- NOTCH2 (notch receptor 2)
- NSUN5 (NOP2/Sun RNA methyltransferase 5)
- HUS1 (HUS1 checkpoint clamp component)
- AK2 (adenylate kinase 2)
- JUN (Jun proto-oncogene, AP-1 transcription factor subunit)
- PRDX3 (peroxiredoxin 3)
- NPY (neuropeptide Y)
- POLR1HASP (POLR1H antisense, pseudogene)
- PPIA (peptidylprolyl isomerase A)
- SOX11 (SRY-box transcription factor 11)
- PRX (periaxin)
- DUOX2 (dual oxidase 2)
- EIF1AX (eukaryotic translation initiation factor 1A X-linked)
- NPEPL1 (aminopeptidase like 1)
- SERPINB13 (serpin family B member 13)
- ZRSR2 (zinc finger CCCH-type, RNA binding motif and serine/arginine rich 2)
- FBXO9 (F-box protein 9)
- NR4A3 (nuclear receptor subfamily 4 group A member 3)
- ABHD6 (abhydrolase domain containing 6, acylglycerol lipase)
- EFCAB11 (EF-hand calcium binding domain 11)
- PPFIBP2 (PPFIB scaffold protein 2)
- PKLR (pyruvate kinase L/R)
- HAB1
- GFUS (GDP-L-fucose synthase)
- TBC1D1 (TBC1 domain family member 1)
- H2BC8 (H2B clustered histone 8)
- PLXNA1 (plexin A1)
- ABCC5 (ATP binding cassette subfamily C member 5)
- LPAL2 (lipoprotein(a) like 2 (pseudogene))
- RPA1 (replication protein A1)
- CPD (carboxypeptidase D)
- PPBP (pro-platelet basic protein)
- JMJD7 (jumonji domain containing 7)
- KDM5B (lysine demethylase 5B)
- COL4A3 (collagen type IV alpha 3 chain)
- REEP4 (receptor accessory protein 4)
- ZP2 (zona pellucida glycoprotein 2)
- WSB2 (WD repeat and SOCS box containing 2)
- ADH5 (alcohol dehydrogenase 5 (class III), chi polypeptide)
- DTNA (dystrobrevin alpha)
- RARB (retinoic acid receptor beta)
- ADAM28 (ADAM metallopeptidase domain 28)
- NR2F6 (nuclear receptor subfamily 2 group F member 6)
- SYNE2 (spectrin repeat containing nuclear envelope protein 2)
- CCL25 (C-C motif chemokine ligand 25)
- C2CD5 (C2 calcium dependent domain containing 5)
- ADCY9 (adenylate cyclase 9)
- ZNF93 (zinc finger protein 93)
- UBR7 (ubiquitin protein ligase E3 component n-recognin 7)
- EPAS1 (endothelial PAS domain protein 1)
- DYNC2LI1 (dynein cytoplasmic 2 light intermediate chain 1)
- RREB1 (ras responsive element binding protein 1)
- GRIN1 (glutamate ionotropic receptor NMDA type subunit 1)
- ZNF84 (zinc finger protein 84)
- NPHP4 (nephrocystin 4)
- SYNRG (synergin gamma)
- DPF2 (double PHD fingers 2)
- ARID4B (AT-rich interaction domain 4B)
- ASRGL1 (asparaginase and isoaspartyl peptidase 1)
- CCL17 (C-C motif chemokine ligand 17)
- IL17RC (interleukin 17 receptor C)
- CHP2 (calcineurin like EF-hand protein 2)
- ACAA2 (acetyl-CoA acyltransferase 2)
- MRM1 (mitochondrial rRNA methyltransferase 1)
- CEP76 (centrosomal protein 76)
- TCF12 (transcription factor 12)
- HTR5A (5-hydroxytryptamine receptor 5A)
- ZNF839 (zinc finger protein 839)
- STK38 (serine/threonine kinase 38)
- PTMA (prothymosin alpha)
- PRDM16 (PR/SET domain 16)
- CRYGA (crystallin gamma A)
- ZPBP (zona pellucida binding protein)
- PHKA1 (phosphorylase kinase regulatory subunit alpha 1)
- LDLRAP1 (low density lipoprotein receptor adaptor protein 1)
- WNT7A (Wnt family member 7A)
- NSUN5P1 (NSUN5 pseudogene 1)
- HAVCR1 (hepatitis A virus cellular receptor 1)
- DPT (dermatopontin)
- PRG4 (proteoglycan 4)
- CDC42EP4 (CDC42 effector protein 4)
- PAX4 (paired box 4)
- HSPG2 (heparan sulfate proteoglycan 2)
- SPINK2 (serine peptidase inhibitor Kazal type 2)
- ZNHIT1 (zinc finger HIT-type containing 1)
- EPS15 (epidermal growth factor receptor pathway substrate 15)
- POU5F1P4 (POU class 5 homeobox 1 pseudogene 4)
- SLC27A3 (solute carrier family 27 member 3)
- RPA2 (replication protein A2)
- ZNF362 (zinc finger protein 362)
- ZNRF4 (zinc and ring finger 4)
- IL16 (interleukin 16)
- CLN5 (CLN5 lysosomal BMP synthase)
- IGF1R (insulin like growth factor 1 receptor)
- PLCE1 (phospholipase C epsilon 1)

Down-regulated or lower (56):
- ABLIM1 (actin binding LIM protein 1)
- ACAT1 (acetyl-CoA acetyltransferase 1)
- ALDOA (aldolase, fructose-bisphosphate A)
- AP1S1 (adaptor related protein complex 1 subunit sigma 1)
- ARFRP1 (ARF related protein 1)
- ARPC4 (actin related protein 2/3 complex subunit 4)
- ASAP3 (ArfGAP with SH3 domain, ankyrin repeat and PH domain 3)
- BMP7 (bone morphogenetic protein 7)
- BTC (betacellulin)
- BUB1 (BUB1 mitotic checkpoint serine/threonine kinase)
- CA12 (carbonic anhydrase 12)
- CCL5 (C-C motif chemokine ligand 5)
- CD4 (CD4 molecule)
- CDC40 (cell division cycle 40)
- CFLAR (CASP8 and FADD like apoptosis regulator)
- CHRNB1 (cholinergic receptor nicotinic beta 1 subunit)
- COL8A1 (collagen type VIII alpha 1 chain)
- CUL5 (cullin 5)
- DAG1 (dystroglycan 1)
- DBP (D-box binding PAR bZIP transcription factor)
- DHRS2 (dehydrogenase/reductase 2)
- DNAH17 (dynein axonemal heavy chain 17)
- DPYD (dihydropyrimidine dehydrogenase)
- DSCR4 (Down syndrome critical region 4)
- EHMT1 (euchromatic histone lysine methyltransferase 1)
- ESS2 (ess-2 spliceosome associated protein)
- FBXO38 (F-box protein 38)
- FBXO5 (F-box protein 5)
- GNA15 (G protein subunit alpha 15)
- GOLGB1 (golgin B1)
- HADHA (hydroxyacyl-CoA dehydrogenase trifunctional multienzyme complex subunit alpha)
- HCG4B (HLA complex group 4B)
- HHEX (hematopoietically expressed homeobox)
- HIKESHI (heat shock protein nuclear import factor hikeshi)
- HSPA8 (heat shock protein family A (Hsp70) member 8)
- IKBKE (inhibitor of nuclear factor kappa B kinase subunit epsilon)
- IPPK (inositol-pentakisphosphate 2-kinase)
- JADE2 (jade family PHD finger 2)
- LHX1 (LIM homeobox 1)
- NTRK2 (neurotrophic receptor tyrosine kinase 2)
- OXCT1 (3-oxoacid CoA-transferase 1)
- PLS1 (plastin 1)
- POLD4 (DNA polymerase delta 4, accessory subunit)
- PRB1 (proline rich protein BstNI subfamily 1)
- PRSS23 (serine protease 23)
- PSMC6 (proteasome 26S subunit, ATPase 6)
- PTGS1 (prostaglandin-endoperoxide synthase 1)
- PVRIG (PVR related immunoglobulin domain containing)
- RAB3GAP1 (RAB3 GTPase activating protein catalytic subunit 1)
- RSRP1 (arginine and serine rich protein 1)
- SIRT5 (sirtuin 5)
- SLC1A4 (solute carrier family 1 member 4)
- STAT5B (signal transducer and activator of transcription 5B)
- TNFRSF4 (TNF receptor superfamily member 4)
- UFM1 (ubiquitin fold modifier 1)
- ZSCAN2 (zinc finger and SCAN domain containing 2)

Gene set: CPC006 AGS 6H-pf 750-80.0
